PTHrP_KD_GDS1664_71_human_MDA-MB-231 breast cancer cells
Homo sapiens, Harmonizome dataset GEO Signatures of Differentially Expressed Genes for Gene Perturbations

Study: GDS1664
Link: http://www.ncbi.nlm.nih.gov/geo/query/acc.cgi?acc=GDS1664
Set type: gene perturbation
Association: gene-gene associations by differential expression of gene A following perturbation of gene B
Measurement: gene expression by microarray

Increased expression (171):
ITGA1, PCID2, NUTF2, RPL10A, GPATCH1, GLT8D2, PCCB, VIPR1, NDUFV1, USP19, TFAP2C, CYP20A1, CD40, PIGA, ACIN1, CKB, QSOX1, FLI1, VEGFA, MON1B, S100A3, NAALADL1, OR7E47P, TUBA8, SCAP,
PTDSS2, MVD, STMN3, TP53BP2, ADAMTS8, LRBA, COPB1, ATP5MC3, MAZ, C22orf46P, DAZAP1, HAS2, ZCCHC2, CNOT2, PLEKHF1, REV3L, REST, FTH1, RPS27L, VAMP2, ZNF222, DDX19A, SEMA6B, CHRNB4, LIFR,
RNF32, RPL8, LANCL1, MPDZ, ARPC1A, CHMP1A, RBM3, EOLA1, FAHD2A, EPCAM, DAB2, ANKH, FANCF, SCNN1B, CTF1, TM4SF4, KMO, ZNF354A, EEF1B2, EIF4ENIF1, GOSR1, DAP3, LRP1B, LRP2, SAMSN1,
SMTN, KIF23, KPTN, OR10C1, SEMA4D, EFHD1, PIGP, BAX, LDB1, CDC34, PCM1, NVL, MFSD6, SNORA21, SLC27A2, SLC2A6, GGA1, E2F8, SEM1, RAB3A, TPD52L1, TMEM120B, HEMK2, UTP14C, SAMM50,
MAGIX, KLC2, CREB3L1, CLK2, PPL, SLC25A11, RANBP10, NDC80, MRPL49, SCNM1, FBXO46, SLC12A1, PMP2, NRGN, PIN1P1, GBA1LP, EHHADH, SIL1, PAM16, TMF1, SLC38A4, TNFSF9, RPL23AP7, ITPRID2, ANXA11,
MAMLD1, COX8A, PFKFB2, SFTPB, CSTF2T, ERI2, S100A5, EMP2, PHC1, PYGB, DPYSL4, SUV39H2, MYLK3, PDCD11, DAGLA, ASXL1, GET3, GLB1, KRT35, TIMM23, MED16, SLC25A24, TALDO1, SMAD4, ZNF345,
ACSL4, GTF2F2, CDK19, REXO4, ANKZF1, GAD1, NLE1, TOMM22, SLC25A21, BUD31, TYK2, DR1, PDE12, SPECC1L, ZNF350, SPG7, JMJD4, CDS2, COLQ, BACH2, APOLD1

Decreased expression (296):
ESYT1, CWH43, MAGED1, CTAGE11P, SLC35E2B, GIPC2, CHRM2, LOC202181, MMP2, MYT1L, AZU1, KBTBD11, IRGC, TTC3, GPR183, KCNJ4, PTPRT, PURG, GYPE, COX7C, RBPJ, CITED2, ECM2, FAM8A1, GLRA2,
HBD, WASHC5, SLC14A2, OPRD1, TARP, URM1, CILP, PDE6H, STYK1, CSDE1, CYP4A22, FKRP, NEFM, HOXA7, MTRR, FCGR1BP, GAPVD1, DOLPP1, BAGE, SPATA1, PRR14, GALR2, YRDC, BIN1, NAALAD2,
TRDV3, GOT2, LUM, PRAMEF10, PXMP2, SAA3P, KCNJ16, TPSD1, CNGA3, MRPL24, PODXL2, SCN1A, ECE2, FFAR3, AGBL3, SHANK1, NFKB2, ABCG5, GCM2, OGDH, LOC145678, MRPS27, STATH, CTSF, SGK2,
ZNF157, WIF1, MSMB, ST18, CYP7A1, NALF2, DDX43, CDH13, CUX2, LOC100294145, ZPR1P1, SRCAP, KLK8, CLEC7A, GYPA, KIF26B, CYP2C18, NR1H4, EPPK1, REXO2, KCNH1, PATJ, TRIM9, AFAP1, F2RL2,
ADGRF1, DLX5, PLEKHA2, CBX2, ZNF177, BPESC1, PALMD, HOXC8, DNAJA1, MRPL3, PRMT8, RHOH, GHRH, SCAI, LINS1, GNGT1, CRYAA, TRPM1, ADAM17, PRSS50, DYNC2H1, SYNPO2L, ZNF750, TRMT61A, CXXC4,
LRP10, RAB4B, RAPSN, RNASE1, FGR, TMEM176A, GTPBP8, BIRC2, PDE4D, MARK2, MYC, CPEB3, ANP32B, PRPF6, CD99, PTGES3, EDEM3, BRDT, STC1, SCGB2A2, PPP1R11, NEO1, ARF3, CISH, CHPF,
SLC5A12, POU6F2, LOC100287387, LOC441601, EYA2, ATP1B3, RAB40AL, KL, ANKRD53, HLA-DRB4, HUNK, AGMAT, RIPOR2, APLP2, MEF2D, PSMA3, CABIN1, TCHH, MICOS10P1, IMPG1, SETBP1, PHF14, TLR2, TMPRSS11E, NAE1,
SLC35E3, SPRR2B, CAPN9, VIL1, PMPCA, DLG2, ATP1B2, PNOC, DRP2, GPI, KCNV1, TRIM58, BASP1, BPY2, PABPC1, PSME1, STAC, KCNA1, LOC100506469, PKD2L2, KCNA2, MCM4, RNF113A, HHLA2, UPK1A,
HPSE2, TH, EPHA7, LOC100131532, FOXJ1, CCT5, SEC23IP, BTNL8, SMARCA1, KRT5, NTN3, CDY1, HSD3B2, OR1A2, OGFOD2, RPS5, IL17RB, MGST3, TBXAS1, HAO1, MAGEA8, IGKV1D-8, SH3GL2, BNIP1, MIP,
FBP1, RIF1, VCP, MCF2L2, ETV5, PIK3CG, PCDH11X, PLPP1, EEF2, SHMT1, KDM1A, P4HA2, FXYD6, TSBP1, RHCG, BZW2, ELOA2, S1PR1, RPA4, GCHFR, USP9X, INSL5, ADAM3A, SH3BP4, PTPN7,
ZNF749, KLKB1, GABARAPL1, POLR1G, GSTM3, DGKB, GSTP1, OR12D3, AKAP4, SV2B, BCAS1, NKX2-2, CIT, CCDC81, GABPA, SLC9A8, SLC10A2, CORIN, STAG3L4, CCR3, EXOSC1, CYP2R1, ATP5F1E, ERLIN1, SIX2,
SEMA6A, USP18, BEST1, CSE1L, CD177, SLC45A2, PEBP1, SCN3B, DNAJC28, MBTPS1, GNMT, TTC21B, OR2H2, VNN1, TRAT1, LAMA1, GZMM, ID2B, PLA2G7, CCL21, SPINK1
